# ELF5 (DataSet_01_71)

Organism: Homo sapiens
Source: KnockTF
Method: differential expression after knockdown or knockout of a transcription factor or cofactor; direction is not given

Most changed genes, in the source's order (500):
ELF5, RAD51C, PCMTD1, BIRC3, MND1, SRI, CASP14, LSM6, GCLC, PYCR2, MAP2K1, APOBEC3B, PPP1CC, CCNE1, SET, TP53INP1, RAB18, RAB27A, C5orf15, SAR1B, OAS3, GINS1, PTPRJ, ELAVL1, PTX3,
FAF2, RMND5A, SEMA3A, SLC5A3, CCNA2, ID1, NENF, CYP51A1, PRKCA, ACVR2A, SORT1, FGFR3, WDR76, ITGA5, ACLY, TPD52, ORM2, CP, IL1RN, RAB43, PDE8A, PLAAT4, AKR1C2, TRAF1, ARID5B,
WNT5A, STXBP6, S100A8, VPS36, CYP4F3, DAPP1, SLC35F5, TGFBR3, HMGN1, NEDD4, KPNA7, PTGIS, SBF1, FECH, ZSCAN5B, SLC1A3, SCEL, MPV17L, ATP1B1, GDAP1, TMEM45A, LMAN1, DYNLT2B, ABHD5, STC1,
PDSS2, IL6R, TRIML2, NFATC2, TNIK, KIF3A, CKMT1A, NSUN6, RGS4, C5, CD274, ESM1, SNORA62, RB1CC1, TF, MBD5, SCRN3, SPIRE1, HDGFL3, MACC1, NPNT, PSMA2, TTYH3, LGALS9, HNRNPH2,
ETV4, GNAQ, FAS, SNORD59B, PSIP1, PLPPR5, GIMAP2, LIPH, ENTPD7, CLDN12, PRSS2, RGS5, COX18, EVI2B, IFI16, EFR3B, C10orf88, H2BC7, CAV1, LZIC, TMEM87B, LYPD3, CYP1B1, CSF2, VPS33A,
IL33R, CXCL1, TBL1XR1, HSD17B12, APOL6, EML6, AKR1B10, PRKAA1, IRF1, PTGS1, PAG1, CYP27C1, DICER1, LRP8, ADAMTS6, CMIP, RARRES1, ANP32D, IFNGR1, CDC42SE2, OPN3, PBK, MMD, SUN1, TNFAIP3,
ADGRG6, NFIB, FEZ2, ZNG1A, IFT74, LNPEP, TXNIP, PPIF, NUDT2, DDAH1, NAV3, CPEB3, CROT, CCNK, SMARCA2, KYNU, LRIG1, SKIL, DGCR11, PUDP, RAP2C, GLT8D2, RBM15B, VIM, HP,
IQCK, GPR108, ACER3, PXK, C3orf52, RGS2, TIMP3, FANCF, GPR87, KRT15, EHD1, ELMO2, SPIN1, BRWD3, DOCK4, ADPRH, POGLUT2, FAM120B, BMPR1A, TMEM154, MGP, ZNF568, DHRS3, NFYB, ATG2B,
EDEM3, EIF4EBP2, TRIM31, GSDMB, LOC100128288, ARL14, MCOLN3, ARHGAP11B, LXN, AZGP1, AOX1, STYK1, ACOT9, DPH3, RGP1, ZNF749, INSIG2, CMYA5, ZNF251, GPD1L, KLHL24, EREG, G2E3, ATP6V1C1, ZNF606,
BTRC, ATOH7, TOB1, TNFAIP1, LRRN1, STAC, ZNF726, TAGLN3, CDKN1B, RAPGEF2, SYT16, ZNF578, CDH11, PAGE2B, RASEF, NAGA, BCO2, SKA1, EPGN, ETS1, TNFSF18, SLC35F3, ITPRID2, LOXL2, ID3,
ELOVL6, MGLL, MIA3, NCEH1, HERC3, OLFM4, KDELR2, TCEANC, IPO7, VNN1, FRMD3, INPP5A, USP8, CKAP5, STRADB, H2AC15, TOR3A, GPRC5B, ABCA1, ZNF652, WSB2, LDAH, CDH13, ZNF750, BDKRB1,
H3C12, HMOX1, ATG4D, KIDINS220, DCAF6, MYADM, SLC39A11, FLVCR1, ARL13B, FRMD5, KIAA0753, SPOCK2, DDIT4L, SUMO1P3, ZNF519, IFIT2, PAX6, GALNT5, YOD1, HOOK3, SYDE2, CD177, SHQ1, BDH1, MMP28,
APOLD1, PHACTR2, FBXO8, PLPP6, SIRAL1, GLIPR1, ACTR3C, DSG3, CSNK1G2, WDR5B, FMNL2, GSDMC, PUS3, GBP4, POLR3A, ERP27, TM4SF19, EML5, FGF1, CLTRN, CREB5, MTSS2, PDP1, SIRPB1, TMEM116,
ZNF709, CKS1B, SGCE, ZNF486, UCA1, CPEB1, SULF2, WDR82, OSGIN2, CRABP2, DDIT3, TLR3, STIM2, ADCK2, IL1RAPL2, FLJ37201, PRM1, LOX, IVNS1ABP, SLC47A1, PARG, TCTN1, CDRT4, ATP6AP1, PIGN,
ASS1, MAST4, PHLPP2, SNORD24, GTF2F2, ZNF382, AADAT, PLA2G4C, PGM2L1, RTF1, NRN1, DEFB103A, FAM234B, CHAF1B, PIGB, RAB22A, EDNRB, ACTL9, ANKRD1, MFAP5, DAPK1, XPOT, LIF, PITPNC1, FITM2,
BTBD10, BCAT2, AFP, ANP32A, SGK3, CXCL2, KRT4, SIM1, CHD7, LRRC37B, ACE2, CAV2, KLK9, CHST4, ARL3, NIP7, GINS2, ATP6V1B2, SPTBN1, MIR181A2, TRAPPC1, USP44, SRSF4, LRRC40, RAE1,
SNORD1A, ITGA10, SUMO1P1, GALNT1, PRRG1, PLEKHA5, PELI1, AKAP11, TLL2, CERK, PRKCI, GPR146, PUM2, SPRED3, LYSMD3, RBMS1, BBS5, ORMDL1, PRTFDC1, TRAPPC2, KRTAP9-1, SESN2, MIR517C, SLC22A5, NHLRC3,
ASB9, IMMP2L, SP110, RASD2, BHLHA9, PTPRB, MYH16, ACP3, SGK1, IL2RG, SH3BGRL2, RAPGEFL1, PON2, IFIT1, TGFBR2, LSM5, AMIGO2, CATSPER3, TNFRSF1B, ZFP62, SNORD63, WARS1, LRRC17, GRAMD2B, RERG,
HEMK2, C20orf173, RBP4, H2AC4, PLXNA1, RMC1, KLK7, MYH15, PARN, SLF2, AKR1C1, B3GAT3, NDUFB3, RCVRN, THBS1, MEST, PTAR1, FBXL9P, RANBP6, HINT3, PUS7, JCAD, GKAP1, FNDC3B, EME1,
CTSS, TOR2A, OR1F2P, C11orf71, CENPV, PABIR3, CSRP3, H3C10, JMJD1C, ZNF267, CEBPB, SPIN4, NRP2, C4BPB, NAGK, CPSF4L, RPIA, INPP1, VPS54, PIR, RNASE7, CCNA1, APOC1, WNT7B, PRKAB2
